# CPC012 VCAP 24H-BRD-K86693415-10.0

Organism: Homo sapiens
Source: Enrichr library LINCS L1000 Chem Pert
Set type: genes differentially expressed after treatment with a drug or compound
Resource: https://clue.io/

Up-regulated or higher (2):
ACSBG1 BLK

Down-regulated or lower (10):
- COL16A1 (collagen type XVI alpha 1 chain)
- IQSEC3 (IQ motif and Sec7 domain ArfGEF 3)
- RB1 (RB transcriptional corepressor 1)
- ELSPBP1 (epididymal sperm binding protein 1)
- TBC1D1 (TBC1 domain family member 1)
- RTN3 (reticulon 3)
- PPFIBP2 (PPFIB scaffold protein 2)
- PPP2R5B (protein phosphatase 2 regulatory subunit B'beta)
- ABCC6 (ATP binding cassette subfamily C member 6)
- PPIA (peptidylprolyl isomerase A)
